Silenced gene: RAB26
Species: Homo sapiens
Database: CM4AI KOLF21J CRISPRi Gene Perturbation Atlas, Harmonizome

Up-regulated genes (240):
ZNF280B, STARD5, MAG, ATP6V0D2, XAF1, JHY, MYO1A, ANKRD9, TMPRSS13, PYGM, SMIM5, CITED1, CFB, SPMIP10, ADGB, LPO, DNAH1, KCNA6, ANKMY1, IL22RA1, CD79A, SEBOX, AZGP1, MUC20, SRD5A2,
CD96, CRYBA1, NLRP3, ANKRD34C, PIAS2, KCND3, TMEM63C, SMCO1, GCOM1, FOXJ1, LCT, GPR17, PIERCE2, GJC3, NIPAL4, PF4V1, MMGT1, PPP5C, HRCT1, WNT8A, CLIP4, CDKN1A, GNE, MS4A5, CCN6,
TCP11, CCDC83, CBX1, NOX1, HTR6, ODF4, MINDY4B, SMIM31, ALG10B, GDPD4, C11orf97, IFFO1, KRTAP5-9, TLE5, CDK2, CHTF8, DAB1, FAM110B, LMX1B, FGF10, OR8J1, ELF4, PYHIN1, ISL2, TRABD,
VXN, LILRB4, ESPNL, INTS9, LHFPL7, SPEF1, PMCH, CRYGA, DCC, IQCC, GARIN1A, HAPLN2, ALAS2, NUP160, NUPR1, PRR33, SERPINA6, MYL10, WASHC3, RAB32, ARHGAP36, GLIPR1L2, CXorf58, TNFSF10, IL4I1,
CCDC78, CLEC9A, ZNF575, ITGB3, ZNF503, MYBPHL, AQP1, PENK, NSMF, C1QTNF8, KCNA7, OR51B5, ATP13A5, TMPRSS15, ADPRS, PLEK, MFNG, ANKUB1, ZEB2, LRG1, BTNL8, ZNF839, MT1M, OXER1, ABCC2,
C15orf62, B3GALT5, DNAH8, SLAMF1, CA9, RD3, FNDC1, NPIPA9, KCNV1, PSORS1C2, SOX7, PLB1, SLC5A9, GMCL2, MUCL1, DMTN, RHCG, CHRNA9, SCGB3A1, SLC39A4, GH2, RNF208, SPI1, NOL10, SLC25A34,
MPL, MYOZ1, AOC1, CACNG5, SDR16C5, ABCB1, CLEC17A, CCL27, C3AR1, MDFIC2, TRPM2, P4HTM, CFAP276, SMIM28, ACRBP, GOLGA8K, SLC22A24, PATL1, ZNF419, CACNA1B, IZUMO1R, SMIM43, OLFML2B, ANKRD30B, KCNT1,
PRSS55, TMPRSS11D, SNTN, PSMD5, VWF, RAX2, BARX1, PDE9A, NLRP1, SPATA4, LRRC61, CCDC85C, CHCT1, PHACTR3, FRMD7, PGBD1, TMEM248, TEX29, LY6L, CACNA1S, H2BC12L, ELOVL3, ART1, CCR2, DEFB131B,
GRIN1, BAK1, TDRD10, SEPTIN7, ERC1, S100A1, CFAP92, SCPPPQ1, RIIAD1, TSPAN32, SMKR1, ATF3, MINK1, SPMIP9, ASB16, MCHR1, PGA5, H1-6, FOLR1, FOXN4, SLC25A41, KRTAP13-4, TMEM31, SLC39A12, VPS52,
IFNK, GOLGA8R, ANXA8, MC5R, CPA1, CELSR2, PAX6, FKBP1C, H2BC3, SLC9A3, IL2RA, GC, OCSTAMP, GSTT4, TNFRSF10A
